Gene set: CRCGN014_HEPG2_24H:L02
Species: Homo sapiens
Database: Harmonizome dataset Carcinogenome Chemical Perturbation Carcinogenicity Signatures
Description: diphenhydramine 40.2 um perturbation at 24 h in HEPG2 (Carcinogenome)
Set type: small molecule perturbation
Association: gene-small molecule perturbation associations by differential expression of gene following small molecule perturbation
Measurement: gene expression by L1000 assay

Increased expression (22):
ABCC5, LCN2, IKZF1, EVL, STIMATE, UBQLN2, CARMIL1, DYNLT3, CHN1, PSMB8, CDC45, ADRB2, RXYLT1, CXCL2, BTN3A1, ANO1, LPAR2, GPATCH8, RPP38, GATA3, MNAT1, SMARCD2

Decreased expression (35):
KDM3A, PCNA, FASTKD5, TLCD3A, MRPS2, TLR4, RPS4Y1, MAPK13, SCAND1, ZNF586, PKIG, HERPUD1, LAP3, UGDH, PECR, DNM1L, CCL27, TARBP1, CCNB2, WASHC4, ITFG1, IARS2, C2CD5, LORICRIN, FLG,
SLC5A6, PPP1R14D, CDHR1, ADI1, ZBTB16, LCE2B, RAI14, TACC2, DSG1, DENND5B
